Gene set: GSE195503 1 V 2 PROGESTERONE HUMAN
Species: Homo sapiens
Database: Enrichr library RummaGEO DrugPerturbations 2025
Study: GSE195503
Set type: genes differentially expressed after treatment with a drug or compound
Resource: https://rummageo.com/

Up-regulated or higher (1452):
RUVBL2, GYG1, KIAA1755, SYMPK, CDKN2B, NAB2, CBLL1, ADRM1, ERC2, PSPH, FBXL14, FAM216A, RRS1, DNAAF3, PRNP, PLAT, ZNF121, ANTXR2, ADM2, IL6ST, COL6A2, CEP170, CIAPIN1, FUS, MEF2A,
VXN, PPP1R15B, NCOA3, SLC6A9, ARL4C, CUL7, QNG1, MCM9, HLA-E, NCEH1, CENPL, GLO1, GFPT2, GUCD1, ITGA3, ETS1, SLC35F2, POC1A, MTF2, DDIT4, ERO1A, DUSP6, AVL9, NGRN, XYLT2,
ADORA1, GTF3C4, CDV3, ADAMTS15, YES1, NEDD4, RAD54L2, SAMD4A, ERCC6L, STIP1, CEP164, SFXN3, GSK3A, EGFR, RWDD2B, BCAR3, SUN3, DESI2, CCDC71L, LTBR, SEC14L3, NPHP4, METAP2, CPEB2, STRBP,
VDAC1, WDR37, TUBB3, CAVIN2, PIGW, RPL7L1, CBFB, DRAM1, LGMN, USP21, POGK, ARID3A, NQO1, PDGFA, SOCS1, ADAM10, CD59, ERMAP, SPRY1, NFE2L1, AFAP1, TWSG1, DDX52, PRKCE, ZNF8,
ZNF417, RRP12, TNFSF15, SEMA3C, SHLD2, CIROP, LARP1, CNTNAP1, SLC19A1, F2R, OPTN, FZD7, RPL36, SEMA3D, DNAJC11, STMN3, RBPMS2, ABCC4, PGF, STK32B, LARS1, NRDE2, TYW3, TOP2A, COL13A1,
SORL1, SYNE3, ELL, IL1RAP, APP, SAMD4B, TCF20, SFSWAP, EIF3A, IGFBP6, SPG7, SLC2A1, NPC1, KIRREL1, NHERF4, SERPINB8, DUSP2, ATL1, LMNB1, GLMN, TREM1, SH3TC2, ATP13A1, HBZ, LSM1,
GOLT1A, XPOT, CC2D2A, UBE2Q2, KDM2B, ETV5, TARBP1, TRIM27, NUDT15, LOX, SERPINE1, F2RL1, ZNF768, PDCD11, PNKP, TSPAN9, ESYT2, NTM, CDK15, SF3B6, F13B, ADGRE5, SLC2A12, KEAP1, DNAJC5B,
ITGB1, CITED4, SOCS6, PODXL, DAPK3, HMOX1, NAV1, FNIP1, NEU3, ENTR1, TOP1, CCNYL1, MN1, PRMT1, PRDX5, TXNRD2, DLGAP3, APLN, AKAP12, THBD, GPRC5A, GALNS, ENOX2, BRMS1L, PIEZO1,
HOXB7, TMOD3, TAOK3, CXCL8, GCSH, ARPC5L, MAML3, GPN2, N4BP1, PDE4B, SPPL2A, MYBL1, PIM2, FUT8, MRPL54, NTRK3, CAPN2, FAM107B, PELP1, GPBP1L1, MT1E, STMN1, ARAP1, CILK1, DNAJB12,
ZNF618, ST6GALNAC6, MCFD2, NFE2L3, IFIT2, RFX5, DHRS7, HDAC7, WT1, JPH2, ZNF574, RNF44, CNNM2, LYAR, SCARB1, EFHD2, FGFR1, TSR1, DNPEP, RBMS2, C5orf15, RFWD3, PLEKHG3, FST, CARS1,
TFPI, TXNIP, SYNM, CXCL1, CCDC137, PHACTR4, VDR, ALDH1A3, CD82, ENC1, APOL3, LIF, ITGA2, MAPK6, TGFBI, CDC25A, RASA2, CAVIN3, FXN, GSN, PRRC2A, TMEM201, LIFR, LOC102724428, UTP25,
SAFB2, THBS1, COL4A2, OBSCN, MRPL3, DKC1, CABIN1, CPT1A, RAB3IL1, CCDC85B, CHST2, RNF149, SLC52A2, TYMS, SLC35A5, PTPRJ, XDH, CEP250, NDC1, ZDHHC9, RASA3, TSPAN5, SLMAP, GNL3L, LRATD2,
HOMER3, ERAP1, LRIF1, TXLNA, IER2, KDM4A, SPRY2, TM4SF1, SNAP25, AP1M1, DTX4, H3-3B, PYCR2, NUP98, MKKS, DIXDC1, ARHGDIB, LOXL2, CNNM1, PLPPR3, PDPR, NOTCH1, PTHLH, POU2F2, SERINC3,
ENOX1, SNAI2, SLC20A1, VCAM1, RABGEF1, PMAIP1, PSAT1, TFAP2C, CDC42EP2, CGB5, SESN3, LNX1, NFIX, ATP2A2, ZNF217, SH3RF2, GMEB2, EDC4, AHCY, TRIM6-TRIM34, TGFB1, MMP14, BLCAP, HEATR3, ZFP36L1,
TTC28, GCLM, CCDC43, CNOT1, MYOF, CDK5RAP2, CTSA, TENT5A, CALM1, SMTN, PTPN23, RPS17, STK35, NNMT, KCMF1, FXYD5, CHST3, TSC2, PRMT2IP, LRIG1, POLR3A, GATA3, OLFML2B, PTPRS, LUC7L,
GJB2, FAM3C, PATL1, NMNAT2, BOD1L1, SGK1, DUSP5, ATP6V1C1, ADAR, LAMC2, BCL2L11, RBM19, DNMT1, ADAMTSL1, PRAG1, ETV4, GNG5, RDH10, RPS24, REEP4, THSD1, SZRD1, EHBP1L1, RPS6KA4, COTL1,
QRICH1, TWNK, CUL4A, DFFA, ANGPTL4, ARHGAP11A, VNN1, CHST15, EVI2B, TMEM209, HMGB2, LRRK1, AKAP10, SOCS2, APOL2, ADGRL2, PIGY, TAF5, NOC2L, ZSWIM4, CLCA2, METTL1, ABCE1, AHCTF1, ALG1,
GAS6, GPX4, DPP9, NSUN2, HACD3, ANKRD52, MGRN1, TRIB1, TRMU, MEGF10, PARP4, RAPGEF1, TIMCC, SMARCA4, MDN1, EPC2, TOMM22, CPPED1, PHLDB3, VPS4B, MYO10, AK6, PCDH7, NT5E, ELMO2,
ZNF274, SLC3A2, NFKBIB, SMAGP, VMA21, DDX56, SCML2, DHDDS, COL6A1, MGAT5, SCG2, CAPRIN2, CD83, ETS2, SYNGAP1, TEX10, FAM13B, LAMB1, ATG12, DIRAS3, SMCR8, SIN3B, AP5Z1, GLYAT, SMURF1,
ZFPM1, POLR2A, IRAK2, NEK3, TMEM132A, PLAU, TRIM8, EOGT, CCDC190, HSPA1A, SLC4A11, NAV3, SLC25A13, SLTM, SIGIRR, EHF, TPBG, SEMA4B, RRBP1, MDGA1, WWP2, SRGAP1, KNSTRN, TRMT61A, CBX6,
PHB2, CORO2A, HHLA1, DCAF6, TMEM44, SEMA7A, SLC8A3, HELZ2, TSPYL1, RPTOR, CDCA3, AK4, SMAD3, ERMP1, PUM2, ARL6IP1, TFPI2, KCNH8, PRDM11, RGS4, FOSL1, TNNC1, SRSF4, NUP188, XAF1,
PLAUR, KIAA1671, ADAM22, CCT3, PSTK, CDCA7, PFKFB3, ANKIB1, SLC12A4, PFN1, KLF6, STT3B, CACNG4, UBTD1, SLC35E2B, ACAP2, UHRF1, ZNF850, MFHAS1, PLPP3, HUS1, RND3, DNTTIP1, CD300E, PDK4,
KDM5B, DHX38, KIAA1549L, WDR26, DOCK10, NFKB2, CWC25, CACYBP, SKI, RBM25, YME1L1, TLE4, DIPK2A, OR2V1, AURKA, GON4L, ARHGEF7, ZNF605, AKT1S1, FJX1, POMT1, PPT1, CIITA, EGLN3, ACTN4,
USP39, VIM, KLHL5, TNFRSF10B, MAPRE1, THUMPD1, HEXIM1, MTMR9, TMEM245, MPRIP, C1orf116, PAPOLA, JADE2, PSMD7, EIF2B1, SPINDOC, UBALD2, GPAT3, TNFRSF1B, POLE3, BTN3A1, DCBLD1, CLCN7, UTP20, TRIR,
IL4R, SERPINB2, QRICH2, MTCL1, KMT2D, ERRFI1, PSMD9, SRXN1, GRIN2A, RAB7B, FAM217B, PSMB2, FAT4, PRKD3, REST, CAMK2G, QTGAL, TMEM150C, PPP4R3A, RPL29, ADAM17, BHLHE41, PLK3, STK40, CTSD,
PLEKHS1, R3HCC1L, SH3RF3, CPSF2, TMEM200A, RTL10, TNS3, IARS1, PDIK1L, ZDHHC7, CHMP7, IVD, LTV1, TXN2, GFPT1, ATF5, TNFRSF21, NEK2, CNEP1R1, AVPI1, VAV2, AVEN, PRELP, CTTN, TOP3A,
MYBBP1A, MTHFD2, CDON, DCAF1, QTRT1, ITPRIP, CDCA8, SIRPA, SSR2, IGF2BP3, RIGI, ATF4, SLC7A11, CAMKK1, UAP1, RBMS1, BRD4, ABCA8, UBALD1, CDK3, ZNF318, TAF9, DOHH, HAS2, ECE1,
SPCS3, CA8, TUBB4B, GOLIM4, NCLN, MRGPRF, CDH15, FZD8, PDCD7, CHSY1, NAMPT, IL1R1, LIMD1, COIL, EFEMP1, COXFA4L3, USP36, ZNF367, TRIP13, ADO, NDEL1, DHX37, SLC12A9, MTHFD1L, MLPH,
HJURP, WFS1, TIMM29, SLC2A3, TFDP2, BUB1B, CYCS, LGALS3, TCF7L1, AIDA, PHF10, LONRF2, JAG2, TMEM158, PUS7, PAPPA, YBX3, FMN1, TACC2, CNOT12, MPP4, PRKAB1, MICAL2, EPHA4, LYRM1,
TMEM131L, RAI1, ZC3H7A, CYP1B1, PTX3, ATP13A2, UNG, DNMBP, PLEKHA6, CSNK2A2, CASP8, FAM43A, DMKN, CALM3, UHRF2, ST3GAL5, EHD3, NUP58, AATF, RXYLT1, ARHGAP23, GRPEL1, HBS1L, SNTB2, SMARCD1,
AFF3, CRK, SPSB1, PYURF, PANK1, COLQ, SLC25A2, ID1, TNFSF4, BRD8, GET3, TNRC6A, HSPA9, KCNB1, ECSIT, UPF3B, KCNIP3, WDR62, ETHE1, CAPRIN1, RIN2, MTAP, ZNF771, PYGB, DNAJC25,
RDH11, FRG2, CLINT1, ARHGEF10, CD200, ATIC, FZD1, RBM33, KCNQ5, PDCD1LG2, MEIOC, UBE2O, SLC43A2, POLR1A, LDLRAD3, CXCL12, TMEM87A, CCT5, ZNF697, KIFC3, KLHL15, NUP62, JARID2, NT5DC3, DYSF,
SLC38A1, C8orf58, SLC35D1, SDC4, PSMD3, SMARCA2, ZCCHC3, SFTPA2, CCNA1, NUF2, SH3KBP1, CHEK1, COL18A1, MAGOHB, EDN1, MAP4K4, ZNF316, FKBP15, CMBL, TG, HDAC9, STING1, ACBD7, PLXNA2, TSPAN2,
OGFR, IRF3, RSL24D1, EIF6, SEC14L1, CSNK1E, MKX, MT1X, SH3GL1, CCN2, SBNO1, RTL5, CLEC11A, KCNAB1, PLAA, PLXNA1, GATAD2A, EHD4, AHSA1, KRTAP11-1, COL8A1, TPM3, PPP1CC, TLN2, NUS1,
LAMC1, APOL1, CCND1, PYGL, GABRP, AREL1, ZHX2, RAN, NUP50, PLOD3, LRFN4, PPL, ARFGAP1, RCN1, SLC4A7, ITGB4, KLF4, CEBPG, TNFRSF11B, IFIT3, KIF2A, EIF3D, GDF6, CUBN, SMG9,
CBR1, NBPF15, APBB2, AP1G1, ZSCAN18, TTK, SLC39A8, LCK, PANX2, RNF169, NECTIN2, NFKBIA, RFK, NR3C1, TMEM101, LPAR1, INA, ZNF26, IVNS1ABP, MED15, SIX2, PISD, GINS3, ETV3, CYTH2,
PRPF31, CSNK1D, MAD1L1, BFAR, EPG5, SRPK1, TAGLN, KPNA1, EVPL, ITPR1, GIT2, UPP1, FBXL5, CCNB3, NME6, ZNF335, VEGFA, ASAP2, ECM1, FCHSD2, CHST11, CFLAR, TMSB4X, DCAF15, SUSD5,
URI1, PRR13, ALDH18A1, SDF4, BUB1, SPRY4, SCGB3A2, NBAS, YWHAQ, PRKAG2, SH2B3, S100A9, PRPF38B, RALB, KCTD1, NPAS2, FCHSD1, STAT5A, KLF10, HYOU1, DCLK2, TSPYL2, DHX16, WDR45B, ICAM1,
PPP1R9B, HCFC1, ITGA4, EPB41L4B, MFAP2, ZNF703, TOP1MT, ZNF24, OAS2, MCUR1, ILF3, NKX3-1, FAF2, RRP1B, MRM2, COL1A2, AGPAT5, CDC42EP4, SLFN12, RRP15, FAM53B, REPS1, TCOF1, VEPH1, PTPN14,
SIPA1L3, SHMT2, HIVEP3, TBC1D9B, ABT1, CTSL, KAT5, SF3B3, HNRNPCL1, PPP3CA, ACTN1, ZNFX1, KCNK2, CALM2, COG2, FZD2, KBTBD7, TRIM38, ERLIN1, IFFO2, NUCB2, BCL2L1, ARFGEF2, AHNAK2, IRF2BP2,
PPIF, SP8, LACC1, PSMB10, ZMYM2, PHACTR2, TLR3, CHST4, MARS1, TIAM1, ISOC2, APOL6, MOK, PRKCSH, BMPER, PILRB, ECM2, SH2D4B, RHOJ, PON2, PTPRH, SLC4A8, PDZD2, EPHB1, NPAT,
C2orf69, PES1, SLC7A1, SNRPC, CD2AP, SEMA4C, STAMBPL1, MBD4, TRIM16, SLC12A7, BAIAP2, CARD10, SPATS2L, UBE2Z, ANLN, ADAM12, SLCO4A1, LATS2, VGLL4, PTPRB, GTF2H1, SHROOM2, PGM1, CDC42EP3, AEN,
MAPKAPK2, JDP2, RAP2B, MYO5B, PML, CYTH1, DYNC1H1, TNFAIP2, ADGRL1, LMLN, ZNF507, SLC35E1, LIMA1, ZZZ3, GLIPR1, ZMYND8, CAPN15, DIS3L, STAT1, ARHGAP29, SNRPB, C12orf75, TFAM, MAP1LC3B, GNA11,
SPHK1, BUD23, NMT1, CCT6A, RNF130, INSYN2B, XPR1, MIER3, CDCP1, SRPRB, UBP1, BTBD3, PVR, CCNY, ASNS, NOSIP, API5, VCL, IGFBP4, ABCC10, PCBP2, RBM22, S100A11, NEDD4L, PDCL3,
BCL2, ANP32B, DDX27, RHBDD3, MSRB3, CSRNP2, PCF11, IPO7, GPR107, EGR1, AGPAT2, ANKRD1, BFSP1, CASS4, PSMC5, ZBTB38, TP53, EDEM1, PHGDH, RCC2, TOMM40, LTBP3, LYPD3, CPTP, PDLIM5,
LOC102724560, RPL38, LLGL1, CALR, SLF2, APPL1, NSFL1C, ALDH16A1, WWC3, PRND, ACOD1, ST8SIA1, ZNF738, PLOD1, MMP12, ARPC1B, CTDP1, CNN2, EPAS1, SERTAD4, TOR4A, PITPNM3, SVIL, C1QBP, TMEM263,
SEMA3A, XPO6, MYLK, DUS3L, TNFRSF10D, MMP2, ANKRD28, WNT5B, HSPH1, IL17REL, CDCA5, DDRGK1, MGAT5B, DPH7, KIF1C, CDAN1, FAM133B, SOWAHC, GEMIN5, FZR1, CARNMT1, LYSMD2, NARS1, FLNA, PIR,
GRWD1, ZFP36L2, SAV1, CDYL, NAA15, HERC2, COA6, PTBP1, COL17A1, CSRP1, TJP2, FSCN1, CEP97, BIRC5, CLU, SLC7A5, IFRD2, PUM1, CYP27B1, FBXW5, ISLR, SLC25A45, SIX5, TRIB2, SIGLEC6,
HSPA8, LHFPL2, PSMB5, TMEM51, FMNL2, ARK2N, CADM1, ZFP91, NEMP1, WTIP, PDHX, CEMIP, URB1, LY6E, NCAM1, SPRING1, NT5C2, ATXN2L, OR4N2, WEE1, OSTF1, TASOR2, CCN4, TIMP1, MRTO4,
PBDC1, C1S, TCHP, KIF23, RELB, WARS1, FBLN2, FLNB, SCRIB, INF2, ACOT7, ITPKB, TSHZ3, PHLDA1, PEDS1, LAMA5, SCARF2, BIRC3, RORA, ZNF488, DYRK2, UGCG, RMP64, ADGRG6, SLC52A3,
TRIM62, CCT4, EPHB4, ANK1, SMIM13, NOB1, DYRK1B, LFNG, CEACAM1, ATAD3A, AEBP2, STC1, BZW1, TAF4B, PTTG1IP, GALR3, CD109, IL27RA, C19orf33, CITED2, NGFR, CD34, IRAK1, ANKFY1, POTEF,
IGFBP3, SPRED2, PPP1R12A, BRD1, CASK, RGS5, MPDU1, RPRD1A, TBCC, EPHA2, PPP1R18, RAB27B, ACAD11, ATG4B, ATG16L1, QTRT2, DAZAP1, TBL2, SPAST, HNRNPM, TUBB6, ITGA6, CREBBP, YARS1, EMP1,
DCDC2, TGFBR2, OSBPL10, NAA25, FHL2, MYL9, MXD1, ZNHIT6, UACA, ADAMTS4, LGALS3BP, PSMD1, TSPAN4, PHC2, CBX5, PLK2, CLDN1, PDGFB, SLC22A4, PLEKHB2, FXR1, NUP155, KDM3A, KIAA1549, SLC26A3,
BUB3, GADD45A, IRGQ, IRS2, MTA2, SNPH, VAT1L, RFLNA, SOX9, ITPRID2, E2F3, FLII, DOCK1, AKAP8, KRT18, COA7, RETREG2, TANK, ADI1, SLC45A2, TMEM131, ERH, STIL, AQP5, PPP1R3C,
CHST10, VANGL1, NUMBL, SYNPO, UBE2C, PPP3CB, STAT3, PITPNB, SHROOM3, UBASH3B, NAV2, NTN1, EFR3B, RPS18, CLMN, VPS33A, ANKRD11, MYO1E, AAGAB, VCP, HSP90AB1, TWF1, HEATR1, TWIST2, STOM,
MAST2, TGM2, ALAS1, MRPL13, SRPRA, SERPINE2, NUP160, COL27A1, GPSM3, CYFIP1, F3, LOXL1, TGIF1, MBNL1, HMCES, FAM222A, GDE1, SLC39A10, MARCHF4, EML4, SYNJ2, IRF1, POLR1D, CCRL2, ZMIZ2,
TRPV2, CBR3, PRR5L, OSGIN1, CDC34, KCNA6, PDE4D, PLXNB2, SRRT, MAP3K5, COQ8A, TBC1D2, REXO4, PRDM8, HHIP, UBE2V2, RBM3, ATN1, QTMAN, MAP3K14, TPM4, EBNA1BP2, FGF1, SEC63, ADRB2,
CD55, CD44, SRGN, IFITM3, MAMDC2, PWP2, TWIST1, RIN1, PSMD11, CASTOR2, GPR39, PLPP6, NOG, CHD7, GOLT1B, GBP1, HNRNPAB, MYC, MALL, MRPL36, TNRC18, CPSF1, TBC1D8, PIP4K2A, NLE1,
AIMP2, CPSF4

Down-regulated or lower (1391):
AACS, ABCB1, ABCD3, ABCG2, ABHD18, ABLIM3, ACACA, ACAD9, ACD, ACKR3, ACP3, ACSF2, ACSL4, ACSM5, ACSS1, ACSS2, ACTBL2, ACTR2, ADAM15, ADAMTS2, ADCK2, ADCY9, ADD3, ADGRD1, ADGRL3,
ADH5, ADIRF, AFAP1L2, AGBL5, AGK, AGPAT1, AGPS, AGRN, AHCYL1, AJUBA, AKAP7, AKR1B1, ALAD, ALCAM, ALDH1A2, ALDH3A2, ALDH6A1, ALG9, ALPL, AMMECR1, AMOT, AMZ2, ANKRD13A, ANKRD13C, ANKRD33B,
ANKRD40, ANKRD44, ANKRD49, ANOS1, ANXA7, AP1B1, AP1M2, AP1S1, AP2M1, AP3M1, AP3S1, AP5S1, APBB1, APBB1IP, APCDD1, APEH, APH1A, APLP1, APLP2, APMAP, APOE, APOOL, ARB2A, ARF1, ARF3,
ARF5, ARFGAP3, ARFIP1, ARHGAP1, ARHGAP17, ARHGAP18, ARHGAP19, ARHGAP24, ARHGAP26, ARHGDIA, ARHGEF17, ARHGEF26, ARHGEF40, ARHGEF5, ARHGEF9, ARID1A, ARID5B, ARL10, ARL3, ARL4D, ARL6IP6, ARL8A, ARLN, ARMC1, ARMCX1,
ARMCX3, ARPIN-AP3S2, ARPP19, ARRB2, ARSI, ASAH1, ASAP1, ASAP3, ASB1, ASB8, ASCC1, ASPNAT, ASTE1, ATAD2, ATF7IP2, ATG13, ATG4C, ATG5, ATG9A, ATP1B1, ATP2B4, ATP5F1A, ATP5F1C, ATP5IF1, ATP5MC3,
ATP5MG, ATP5PO, ATP6V0E1, ATP6V0E2, ATP6V1A, ATP6V1H, ATP7A, ATP9A, ATXN7L3, AXL, AZIN2, B3GNT2, B4GALT1, B4GAT1, BABAM2, BACE1, BAIAP2L1, BBS2, BCAP29, BCAT2, BCL2L13, BCORL1, BIRC2, BKGD, BLMH,
BLOC1S5, BLTP2, BLTP3B, BLVRB, BNC1, BNIP3L, BOLA3, BPHL, BPNT2, BRINP2, BRK1, BROX, BTG3, BTN3A2, C1D, C1GALT1, C1orf21, C1orf226, C1QL1, C1QL4, C1QTNF1, C22orf23, C2orf68, C4orf33, C4orf46,
C6orf132, C6orf47, C6orf89, CA12, CA13, CA5B, CABLES2, CACNA1G, CADM3, CALB2, CALD1, CAMK2N2, CAND2, CANX, CAPN1, CAPN5, CARD19, CARHSP1, CCDC167, CCDC25, CCDC50, CCDC80, CCDC85A, CCDC93, CCHCR1,
CCN5, CCNB1IP1, CCNG1, CCNI, CCT2, CD151, CD63, CDC25B, CDC42SE1, CDCA7L, CDH6, CDK18, CDK2, CDKL2, CDKN1B, CDKN2C, CDKN2D, CDPF1, CELF2, CELSR2, CEMIP2, CENPB, CENPH, CENPI, CEP85,
CEP89, CERT1, CETN2, CFAP418, CFI, CFL2, CHCHD2, CHD6, CHIC1, CHML, CHMP2A, CHMP2B, CHMP6, CHORDC1, CHRNB1, CHST12, CHUK, CIRBP, CLCN3, CLCN4, CLIP4, CLSTN1, CLSTN3, CMC4, CNKSR2,
CNN1, CNOT11, CNOT7, CNRIP1, CNTN1, COA3, COL12A1, COL2A1, COL4A5, COL5A1, COL5A3, COMMD3, COPS4, COPS7A, COPZ1, COQ7, COX6A1, COX7B, COX7C, COX8A, CPA4, CPNE3, CREB3L4, CRIM1, CROT,
CSDC2, CSNK1G1, CSRP2, CSTF3, CTC1, CTDSP2, CTPS1, CTSV, CUL4B, CXADR, CXCL14, CYB561A3, CYB561D1, CYB5R3, CYLD, CYP2U1, CYP51A1, CYSLTR2, CYSTM1, DAB2, DAD1, DAG1, DAPK2, DCAKD, DCLK1,
DCPS, DCTN3, DDB1, DDB2, DENND11, DENND5A, DEPDC1B, DGKA, DGKB, DHCR24, DHRS2, DHRS4, DHTKD1, DHX29, DKK1, DLG5, DLST, DNAAF19, DNAJC14, DNAJC18, DNAL1, DNM1, DOK5, DPAGT1, DPY19L1,
DPY19L4, DPYSL3, DRGX, DSN1, DTX3, DUSP16, DUSP22, DUSP3, DVL2, DVL3, DYNC2I2, DYNLL2, DYNLT1, DYNLT3, DZIP1, E2F7, EAF1, EBAG9, ECHS1, EDF1, EDN2, EEF1A2, EGFL7, EHD2, EHHADH,
EID1, EID2, EIF2D, EIF2S2, EIF2S3, EIF4B, EIF4E3, ELF4, ELOF1, ELOVL6, ELOVL7, ELP4, EMC8, EMILIN2, EMSY, ENAH, ENPP2, EPB41, EPB41L1, EPB41L2, EPB41L5, EPHX1, EPOR, EPS15L1, EPS8,
EPSTI1, ERBIN, ERCC6, ERFE, ERG28, ERLIN2, ETF1, ETFA, ETFB, ETFRF1, ETNK1, EXD2, EXOC4, EXOC5, EXOC6, EXOC6B, EXT1, EXT2, EXTL3, EYA3, F13A1, FABP3, FADS2, FAM111B, FAM114A1,
FAM131B, FAM171A2, FAM20B, FAM219B, FAM220A, FAM78B, FAM8A1, FARP2, FASN, FAT3, FBLIM1, FBLN7, FBRS, FBXO7, FBXO9, FBXW11, FBXW2, FCGRT, FCHO1, FCRLB, FDFT1, FDPS, FDXR, FECH, FERMT2,
FGF13, FGF7, FGFRL1, FHIP2B, FIG4, FIGN, FILIP1L, FKBP10, FKBP3, FKRP, FLRT3, FMN2, FMR1, FNIP2, FOXK1, FOXO4, FOXRED1, FRMD4A, FSTL1, FSTL3, FTL, FTO, FTSJ3, FUCA2, FUNDC2,
FXR2, FYN, FZD6, G3BP2, G6PC3, GABARAP, GADD45G, GAL3ST1, GALC, GALNT10, GALNT17, GARS1, GASK1B, GATA6, GATD3, GCLC, GCNT1, GDAP1, GDF11, GDNF, GEN1, GFRA1, GID8, GINS1, GIPC1,
GJA1, GJD3, GLCE, GLIPR2, GLIS3, GLRB, GM2A, GMPPA, GNAI1, GNAI3, GNB2, GNE, GNG10, GNG12, GNG4, GNL1, GNPNAT1, GNS, GOLGA1, GOLM1, GOSR2, GPAA1, GPAM, GPATCH11, GPC1,
GPC6, GPD1L, GPD2, GPER1, GPNMB, GPX3, GREB1, GREM1, GSDME, GSK3B, GSTT1, GTF2A2, GTF3C5, GTSE1, H1-0, H1-10, H2AJ, H2AZ1, H2BC12, H2BC21, H6PD, HAND1, HAND2, HDAC1, HDAC3,
HDAC5, HDGF, HEBP2, HECTD3, HERPUD1, HERPUD2, HINT3, HIP1, HIPK1, HLX, HMGB3, HMGCR, HMGCS1, HMGN1, HMGN3, HMGN4, HMMR, HOMER2, HOXA10, HOXA5, HOXA9, HOXC6, HOXC8, HPS6, HPSE,
HR, HRNR, HS2ST1, HSDL1, HSPB8, HTATIP2, ICE2, ICOSLG, ID2, IDH3B, IDI1, IER3, IFI16, IFI27L1, IFNGR2, IFT20, IFT25, IFT52, IFT57, IFT80, IGSF10, IGSF23, IL11, IL12A, IL6R,
IMPDH2, INIP, INPP5K, INSIG1, INSR, IP6K1, IPO8, IPO9, IQGAP1, IREB2, IRS1, ISG20L2, ITGA11, ITGA7, ITM2B, JAGN1, JAZF1, JOSD1, JPT1, JPT2, JUND, JUP, KANK2, KAT2B, KAT6A,
KAT6B, KBTBD11, KCNK6, KCTD11, KCTD16, KCTD17, KCTD20, KCTD3, KCTD5, KDELR3, KDM5C, KDR, KGD4, KIAA1191, KIF13B, KIF21A, KIF26A, KIF3C, KIF5B, KIF5C, KIFAP3, KITLG, KLF5, KLF7, KLHDC8B,
KREMEN1, KRR1, KRT19, KRT7, KTN1, LAMP1, LAMTOR1, LAPTM4B, LDB2, LDLR, LEPROTL1, LGR4, LHFPL6, LMAN2, LMBR1, LMBRD1, LMBRD2, LMCD1, LOXL4, LPAR5, LPCAT3, LRCH2, LRRC14, LRRC15, LRRC40,
LRRC45, LRRC57, LRRC61, LRRC7, LRRC8A, LRRN1, LRRN4, LRRN4CL, LSM11, LSM14A, LSM3, LSM4, LTA4H, LTBP4, LUM, LURAP1L, LUZP1, LZTS1, MACROH2A1, MAF, MAGED1, MAGED2, MAGEH1, MAGI3, MAGT1,
MANEA, MAP1LC3A, MAP2K4, MAP3K13, MAP3K2, MAP3K7, MAP4K5, MAP7D1, MAPDA, MAPK12, MAPK3, MAPK8IP2, MAPKAP1, MAPKAPK3, MARCHF3, MARCHF5, MARCHF9, MARCKS, MARVELD1, MATN2, MAVS, MB21D2, MBOAT2, MC4R, MCAM,
MCC, MCM3, MCM5, MCRIP1, MCU, MED12, MED24, MED25, MEDAG, MEGF9, MEIS1, MEIS2, MEIS3, MELTF, MEST, METAP1, MEX3D, MFAP3, MFSD1, MFSD6, MGME1, MGST1, MGST3, MICALL1, MID1IP1,
MIDN, MINDY2, MIPEP, MITF, MIURF, MLEC, MMAB, MMP15, MMP19, MMP24OS, MMUT, MOCS1, MON1B, MORN2, MOSPD1, MPC2, MPV17, MRPL30, MRPL42, MRPS11, MRPS18C, MRPS27, MSI2, MSMO1, MT2A,
MTCH1, MTMR1, MTURN, MTUS1, MUSK, MVB12A, MVK, MXD3, MXRA7, MYBL2, MYCBP2, MYH10, MYORG, MYRF, NAA50, NACAD, NAGA, NAT14, NBR1, NCAPD3, NCOA4, NCR3LG1, NDFIP2, NDRG2, NDRG3,
NDUFA1, NDUFA11, NDUFA5, NDUFB3, NDUFB8, NDUFC2, NDUFV3, NEIL3, NEK6, NEK7, NFATC3, NFIL3, NFU1, NHERF1, NHS, NHSL3, NID2, NINJ1, NIPAL3, NIPSNAP2, NKAIN1, NMT2, NMU, NNT, NONO,
NOTUM, NPC2, NPLOC4, NPPB, NPR2, NPTN, NPTXR, NR1D2, NR2F1, NR2F2, NRBP2, NREP, NRSN2, NRTN, NSDHL, NSF, NT5C3B, NT5DC1, NTPCR, NUBP2, NUCB1, NUCKS1, NUDCD2, NYNRIN, OAT,
OCLN, OGFRL1, OLFML2A, OPHN1, ORAI2, OSBPL3, OSBPL8, OTUB2, OTULINL, OXR1, PAAF1, PABIR2, PABPC4, PAFAH2, PALLD, PALM, PAM16, PANK3, PAPLN, PAWR, PBX1, PCCA, PCDH20, PCDHGB5, PCDHGC3,
PCGF3, PCGF5, PCLAF, PCMTD1, PCNX3, PCYT1A, PDCD4, PDE1C, PDE4A, PDE7A, PDIA4, PDIA5, PDK2, PDLIM1, PDPK1, PDPN, PDZD11, PDZD8, PEBP1, PEX26, PEX39, PEX6, PFDN5, PFKM, PFN2,
PGAP4, PGBD1, PGGT1B, PGPEP1, PGR, PGRMC1, PHACTR1, PHF1, PHKB, PHLDB2, PICK1, PIDD1, PIGM, PIGN, PIGS, PIN4, PINK1, PIP5K1A, PITX1, PITX2, PJA2, PKN2, PKP2, PLA2G12A, PLA2G15,
PLCXD3, PLEC, PLEKHA1, PLEKHA5, PLOD2, PLS1, PLXNA3, PLXNC1, PM20D2, PMEPA1, PNKD, PNMA2, PNRC1, PNRC2, POFUT1, POGLUT1, POLA1, POLDIP2, POLDIP3, POMT2, POSTN, PPFIBP1, PPIB, PPM1F, PPP1R3G,
PPP2R1B, PPP2R3A, PPP3CC, PPP4R4, PPT2, PRCP, PRELID2, PRELID3B, PRKAA1, PRKAA2, PRKACB, PRKAG1, PRKAR1A, PRKAR2A, PRKCA, PRKD2, PRPS1L1, PRPS2, PRR11, PRRG1, PRSS23, PSG4, PSMA3, PSME3IP1, PTGES,
PTGFR, PTGR1, PTPRA, PTS, PXMP4, RAB10, RAB11FIP1, RAB11FIP4, RAB1B, RAB21, RAB30, RAB34, RAB38, RAB3IP, RAB8B, RABAC1, RABGAP1, RABL3, RAD18, RAD21, RAD51AP1, RAD51D, RADIL, RAI14, RALA,
RANBP9, RARG, RASSF8, RAVER2, RBBP7, RBBP8, RBFOX2, RBM23, RBMS3, RBP4, RBPMS, RCAN2, RDX, REC8, REEP5, RELCH, RER1, RERG, RETREG1, RFXANK, RGL2, RGL3, RGPD1, RGS7BP, RHBDD1,
RHOB, RIC1, RIMS3, RING1, RLIG1, RMND5A, RNASEH2A, RNASEH2B, RNF10, RNF103-CHMP3, RNF11, RNF115, RNF139, RNF145, RNF152, RNF167, RNF220, RNMT, RNPEPL1, RPA3, RPRD1B, RPS20, RPS6KA6, RPS6KC1, RRAGC,
RSAD1, RTL6, RTL8A, RTL8C, RTN3, RUFY2, RUSC1, RWDD1, S100A13, S100PBP, SALL2, SAMD12, SAMD9, SAMHD1, SBSPON, SCAF11, SCAMP2, SCCPDH, SCD5, SCFD1, SCN9A, SCOC, SDC1, SDC2, SDC3,
SDCBP, SDHC, SDHD, SEC14L2, SEC14L6, SEC22B, SEC22C, SEC24D, SEC61B, SEL1L3, SELENOH, SELENOK, SELENOM, SELENOP, SEMA3B, SEMA4G, SEMA6D, SENP3, SENP7, SEPTIN2, SEPTIN8, SERPINB6, SESTD1, SFRP1, SFT2D1,
SFXN2, SGCB, SGCD, SGMS2, SGPP1, SH3BGRL, SH3GL3, SHB, SHC3, SHKBP1, SHMT1, SIK2, SIKE1, SIRT2, SKA2, SKAP2, SKIC3, SKP1, SLAIN2, SLC10A3, SLC12A6, SLC16A2, SLC17A5, SLC20A2, SLC22A23,
SLC22A3, SLC22A5, SLC23A1, SLC25A1, SLC25A10, SLC25A21, SLC25A39, SLC27A2, SLC2A4RG, SLC2A5, SLC30A1, SLC30A9, SLC31A1, SLC33A1, SLC35A4, SLC36A1, SLC38A10, SLC38A5, SLC39A1, SLC39A14, SLC39A9, SLC41A2, SLC44A2, SLC47A1, SLC50A1,
SLC67A2, SLCO3A1, SLFN11, SLFN5, SLIT3, SLITRK4, SLU7, SLX4, SMAD7, SMARCA1, SMARCC1, SMARCD3, SMC1A, SMIM12, SMIM14, SMIM29, SMIM30, SMIM44, SMOX, SMUG1, SNAPIN, SND1, SNRPN, SNX1, SNX2,
SNX6, SOAT2, SORBS3, SPACA6, SPARCL1, SPCS1, SPINK8, SPINT1, SPOCD1, SPOCK1, SPRYD4, SPTLC2, SPTLC3, SPTSSA, SQLE, SRBD1, SREBF2, SREK1IP1, SRFBP1, SRGAP2, SRP72, SRPX2, SS18, SSBP3, SSH2,
SSPN, SSR4, ST3GAL1, STAG2, STAMBP, STARD3NL, STAT5B, STAT6, STEAP3, STK17B, STK38, STK39, STK4, STOML1, STON1, STRADB, STX11, STX2, STYX, SUCLA2, SUCNR1, SULT1B1, SULT1E1, SUMO2, SUPT4H1,
SUZ12, SV2A, SVIP, SYBU, SYNGR1, SYT12, SYTL5, TACC1, TAF15, TAF2, TAF7, TAF9B, TAGLN2, TAOK2, TBC1D13, TBC1D24, TBC1D9, TBCD, TCEA2, TCEAL6, TCEAL9, TCF7L2, TCTA, TCTN3, TDRD7,
TENM3, TERF1, TEX9, TFDP1, TFRC, TGFB2, THAP9, THBS2, THEMIS2, THUMPD3, TIMM50, TINAGL1, TIPE3, TKFC, TKT, TLCD5, TM7SF2, TMBIM6, TMED10, TMEM106B, TMEM106C, TMEM123, TMEM141, TMEM151A, TMEM154,
TMEM164, TMEM165, TMEM167B, TMEM200B, TMEM214, TMEM216, TMEM219, TMEM248, TMEM254, TMEM256, TMEM37, TMEM38B, TMEM41A, TMEM47, TMEM94, TMEM97, TMEM98, TMOD1, TMOD2, TMPRSS11A, TMPRSS15, TMSB15B, TMT1A, TNFAIP1, TOB1,
TOLLIP, TOM1, TOMM6, TOX4, TP53I11, TP53INP2, TP53RK, TPCN1, TPGS2, TPM1, TPM2, TPMT, TPRG1L, TRAF7, TRAPPC1, TRAPPC2L, TRAPPC9, TRIM25, TRIM58, TRIQK, TRMU, TRPC1, TRPC4, TRPT1, TSHZ2,
TSPAN15, TSPAN3, TSPAN31, TSPAN6, TSPYL4, TTC33, TTLL7, TTPAL, TUBA1A, TUBA4A, TUBB, TUBB2A, TUBB2B, TXNDC16, UAP1L1, UBA2, UBE3B, UBE3C, UBE4B, UBL4A, UBN1, UBR7, UCHL3, UNC13B, UNC45A,
UPK1B, UQCRC2, UROD, UROS, USO1, USP1, USP12, USP25, USP46, VAMP8, VASH1, VAT1, VEZF1, VGLL3, VIT, VLDLR, VPS29, VPS35, VPS35L, VSIG10, WASF2, WBP1L, WDFY1, WDR35, WDR44,
WDR5B, WDR89, WHRN, WIPF1, WNT16, WNT2B, WNT9A, WSB2, WWTR1, XPO7, XRCC5, XRN1, YIPF3, YIPF6, YTHDF3, YWHAG, YWHAZ, ZBED3, ZBTB21, ZBTB41, ZCCHC24, ZDHHC24, ZEB2, ZFHX4, ZFR,
ZHX1, ZKSCAN2, ZKSCAN4, ZNF185, ZNF211, ZNF22, ZNF268, ZNF426, ZNF503, ZNF512B, ZNF598, ZNF660, ZNF664, ZNF70, ZNHIT1, ZYG11B
